Gene set: BA-46-QO78_0.01uM
Species: Homo sapiens
Database: Harmonizome dataset NIBR DRUG-seq U2OS MoA Box Gene Expression Profiles
Description: Dose=0.01uM, 4-(2-Acetyl-5-ethyl-7,7,10,10-tetramethyl-8,9-dihydronaphtho[2,3-b][1,5]benzodiazepin-12-yl)-3-fluorobenzoic acid, Retinoid RXR Antagonists targeting RXRA (Novartis, 44427077)
Link: https://pubchem.ncbi.nlm.nih.gov/compound/44427077
Set type: drug perturbation
Association: gene-drug perturbation associations by differential expression of gene following drug perturbation
Measurement: gene expression by RNA-seq

Increased expression (9):
APRT, KRT81, CSNK2B, CSNK1E, ROMO1, NBEAL1, NDUFB9, RPL12, NT5C
